Organism: Homo sapiens
Source: Enrichr library LINCS L1000 Chem Pert
Set type: genes differentially expressed after treatment with a drug or compound
Resource: https://clue.io/

Up-regulated or higher (64):
- PTPRF (protein tyrosine phosphatase receptor type F)
- CEP76 (centrosomal protein 76)
- ZNF586 (zinc finger protein 586)
- ATP5F1D (ATP synthase F1 subunit delta)
- ADAMTS7 (ADAM metallopeptidase with thrombospondin type 1 motif 7)
- ARSD (arylsulfatase D)
- FBXL12 (F-box and leucine rich repeat protein 12)
- FOXC2 (forkhead box C2)
- HOMER2 (homer scaffold protein 2)
- HSP90B1 (heat shock protein 90 beta family member 1)
- ANAPC5 (anaphase promoting complex subunit 5)
- AMDHD2 (amidohydrolase domain containing 2)
- HSPA13 (heat shock protein family A (Hsp70) member 13)
- AASS (aminoadipate-semialdehyde synthase)
- CMAS (cytidine monophosphate N-acetylneuraminic acid synthetase)
- FAIM (Fas apoptotic inhibitory molecule)
- COPZ2 (coat protein complex I subunit zeta 2)
- DCAF11 (DDB1 and CUL4 associated factor 11)
- ZNF148 (zinc finger protein 148)
- EN1 (engrailed homeobox 1)
- NOX4 (NADPH oxidase 4)
- JPT2 (Jupiter microtubule associated homolog 2)
- PPCDC (phosphopantothenoylcysteine decarboxylase)
- OR10J1 (olfactory receptor family 10 subfamily J member 1)
- IGF2BP2 (insulin like growth factor 2 mRNA binding protein 2)
- EPHB2 (EPH receptor B2)
- CCDC91 (coiled-coil domain containing 91)
- GPR107 (G protein-coupled receptor 107)
- IL27RA (interleukin 27 receptor subunit alpha)
- SMYD3 (SET and MYND domain containing 3)
- SMNDC1 (survival motor neuron domain containing 1)
- PTK2B (protein tyrosine kinase 2 beta)
- HEMK1 (HemK methyltransferase 1, mitochondrial release factors N(5)-glutamine)
- CALU (calumenin)
- ATP6V0E2 (ATPase H+ transporting V0 subunit e2)
- ARID5B (AT-rich interaction domain 5B)
- MPP3 (MAGUK p55 scaffold protein 3)
- DICER1 (dicer 1, ribonuclease III)
- HNF4G (hepatocyte nuclear factor 4 gamma)
- AURKA (aurora kinase A)
- LMX1B (LIM homeobox transcription factor 1 beta)
- TP53BP1 (tumor protein p53 binding protein 1)
- CCR9 (C-C motif chemokine receptor 9)
- NPM1 (nucleophosmin 1)
- CCDC59 (coiled-coil domain containing 59)
- IDUA (alpha-L-iduronidase)
- ARHGAP35 (Rho GTPase activating protein 35)
- DDX31 (DEAD-box helicase 31)
- IGHM (immunoglobulin heavy constant mu)
- ARHGAP33 (Rho GTPase activating protein 33)
- LILRB3 (leukocyte immunoglobulin like receptor B3)
- CARMIL1 (capping protein regulator and myosin 1 linker 1)
- TCP10L3 (t-complex 10 like 3 (pseudogene))
- ADH5 (alcohol dehydrogenase 5 (class III), chi polypeptide)
- NPR2 (natriuretic peptide receptor 2)
- HNRNPA3 (heterogeneous nuclear ribonucleoprotein A3)
- PRKAR1A (protein kinase cAMP-dependent type I regulatory subunit alpha)
- NR3C1 (nuclear receptor subfamily 3 group C member 1)
- CD44 (CD44 molecule (IN blood group))
- GTF2E2 (general transcription factor IIE subunit 2)
- MELK (maternal embryonic leucine zipper kinase)
- ARL6IP1 (ARL6 interacting reticulophagy regulator 1)
- CACNG4 (calcium voltage-gated channel auxiliary subunit gamma 4)
- CACNG5 (calcium voltage-gated channel auxiliary subunit gamma 5)

Down-regulated or lower (18):
ABHD4 ACSF2 ADM AK2 ARHGAP25 ATG12 ATXN7L1 BABAM2 CACNB1 CLN5 COPB2 DPYD EHD1 HDGFL3 HGD MBOAT7 NQO2 RASA1

Set: CPD002 MCF7 6H-haloprogin-10.0
